# Notch1 KO mouse GSE57655 sample 1698

Organism: Mus musculus
Source: Enrichr library Gene Perturbations from GEO
Set type: genes differentially expressed after knockdown, knockout, mutation or overexpression of the named gene
Resource: http://www.ncbi.nlm.nih.gov/geo/

Up-regulated or higher (175):
Rbm12b2 Mybl1 Ddias Knl1 Xylt1 Cgnl1 Marco H2-Ea Tpx2 Clec9a Dpt Zfpm2 Tmtc2 Mki67 Msmp Ccnb2 Cep55 G530012D18Rik Peg10 Aspm Neil3 Ppp1r9a Acot1 Esm1 Ncapd2
Or2v2 Ppil1 Trmt13 Plk1 S100a9 Slc15a2 Serpina3b Art2a Mcts2 Rny1 Kif11 H2ac4 Ncapg2 Ncaph Ccnb1 Sox11 B4galt6 Prr11 Arhgap18 D330041H03Rik Incenp Ccne2 Saa2 Hpgds Nusap1
H2bc3 Lpar4 Pard6g Atg4c Mis18bp1 Top2a Ints6l Sparcl1 Nr2f1 Trpc3 Kif15 H2bc14 Cip2a Fkbp10 Plxdc2 H1f5 Ckap2 Cfap97 Ptk7 Ptger1 Snord61 Slc16a13 Cdca5 Ddx3y Polk
Nek2 Cul7 Tex52 Chek2 Ube2c Mmp27 Gmpr Snora34 Aplnr Nid2 Zfp521 Kctd12b Phlda3 Kcnj10 Kcne3 Spc25 Cep95 Smc2 Cdca8 Scamp5 Gpx3 Spon2 Aebp1 S100a8 Aurkb
Thap4 Iqgap3 Brms1l Eda2r Nuf2 Shisa9 Maml3 Cenpe Ska3 Mir27b Fhl3 Cdan1 Prrg3 Serpina7 Gm10644 Mastl Kif22 Hmmr Ngp Rab3b H1f1 Glrx3 Lonrf1 Reep1 Gm10768
C1qtnf6 Kcnj2 Tex18 Epor Prkra Fbxo5 Nes Pclaf Eif2s3y Birc5 Limch1 E2f8 Zeb2os Zfp710 Lum Ect2 Plau Cdc20 Pole Nt5c2 Pcdh17 Esco2 Bub1 Cdk1 Anln
Cdkn2c HPVC-PS Cenpn Racgap1 Susd4 Knstrn Auts2 Esrrb Mir186 Kif23 Tssc4 Ccna2 Scarna8 Sgo2a Cenpf Arhgap11a Bcl6b Tlr4 Bub1b Obsl1 Ncapg Uty Pimreg Stil Ccdc8

Down-regulated or lower (425):
Ctla4, Efnb2, Thy1, Lat, Vmn2r-ps60, H2-Q5, Vmn1r2, Hes1, Gsta1, Cyp3a16, Inmt, Scara3, Vmn1r114, Gm10670, Igfbp3, Gpr132, Cdh1, Gstm6, Fah, Ces1f, Klrb1c, Gm14819, Cyp2d26, Mela, Il2ra,
Stat4, Clu, Serpind1, Igkv9-120, Rgn, Serpina6, Ms4a1, Cd3e, Ltbp4, Fabp1, Npy, Atp2a3, Slain1, Vmn1r149, Hpd, Anxa13, Abcb11, Gprc5a, Nabp1, Itk, Sh2d2a, Uox, Txk, Slc27a5, Gsta3,
Gm4297, Or5p76, Vmn2r33, Gm11437, Hoxa5, P2ry10, Tat, Ssxb6, Cyp4f14, Kng1, Ecm1, Lect2, Me1, Cyp2a12, Il21r, AU021092, Grap2, Gm3696, Spp1, Otc, A1bg, Ccl5, Igkv6-15, Ikzf3, Ctsw,
Vmn1r157, Prelp, Plpp3, Arhgef18, Pck1, Igk-V28, Tespa1, Septin1, Vmn1r213, Igkv10-96, Vmn2r42, Cd7, Stfa1, Ccr7, Inhbb, Aldob, Akr1c20, Abcb1a, Gm5796, Vmn1r118, Tnfrsf9, Or10ak16, Apoc3, Cyp3a25, Nkg7,
Cyfip2, Ugt2b34, Cyp2b9, Vmn1r158, Klra5, Serpinb6b, 2610042L04Rik, Pon1, Ncr1, Dusp5, Gimap3, Il1rn, Nipsnap1, C3, Tigit, Cyp2c50, Tagap, Vmn1r204, Igha, Vmn2r30, Potefam3a, Msantd5f6, Ackr1, Cd3g, Snca,
Hba-a1, Ntn4, Krtap20-2, Nrn1, Cd24a, Cyp2c70, Slc38a3, Krtap10-22, Hsd17b13, Vmn1r207, Gm10375, Gm3002, Pla2r1, Mat1a, Sprr2a2, Cd79a, Gm2237, Cd28, Elapor1, Mir680-1, Ctsj, Cyp2c29, Ifitm1, Ugt3a1, Bhmt2,
Cldn34-ps, Gstt1, Snora20, Ca3, Krt18, Akr1d1, Vmn2r85, Hrg, Snora61, Gm3264, Ambp, Gvin-ps6, Cyp2c69, Orm1, Dusp2, Vmn2r34, Pkhd1, Vmn2r43, Col14a1, Vmn1r139, Cyp1a2, Ca1, Icosl, Reep6, Aadac,
Gja4, Ccl9, Ddit4, Vmn2r48, Or4k36, Cideb, Cfap69, Sult1d1, Serpinb9, Slamf7, Hsd17b6, Adgrg6, Vmn2r51, Maob, Serpinc1, Fbp1, Trgv1, Xcl1, Vmn1r155, Cyp2c38, Icos, Gm10409, Igk-V1, Notch1, Cd40lg,
Gm16405, Klrd1, Gm10340, Gzmb, Il4, Xist, Plet1, Igkj1, Cdc42ep3, Ccl17, Trav9d-3, Cst7, Igkv4-68, Trbv1, GMCL1L, Cpb2, Gfpt2, Ly6a, C8b, Ifng, Cyp17a1, Klrb1b, Adh1, Snord116, Ces1d,
Ces3b, Gm5424, 9030619P08Rik, Gata3, Sprr2a1, Or5d44, Il12rb2, Vmn1r246, Gm14632, Rbp4, Gm3020, Jag1, Cd2, Vmn1r148, Fcmr, Ednrb, Pecr, Pramel48, Pou2af1, Cxcr6, Dio1, C8g, Vmn1r142, Igkv4-80, Ces1c,
Atp1b1, Sympk, Hnf4a, Rnf125, Lef1, Alas2, Efemp1, BC005685, Speer4d, Cdo1, Pth1r, Rdh7, Jam2, Etnppl, Gm3500, Hsd17b2, Rundc3b, Cd96, 4930555G01Rik, Speer8-ps1, Vmn1r100, Apoa2, Slc10a1, Gm3636, St14,
Sds, Gm3373, Mug2, Krt8, Hamp2, Pigr, Haao, Klrb1f, Dhcr24, Hal, Gnmt, Ptpn22, Gls2, Vmn1r152, Mup2, Mup7, Vmn1r111, LOC433053, Akr1c6, Colec11, Itih2, Vmn2r37, Agt, Mir680-2, Vmn1r-ps79,
Slc41a2, Ces1g, Cd226, H2-Q6, Vmn1r143, Or10ak11, Btbd35f12, Zap70, Fbxo33, Ngf, Aldh1a1, Coq8a, Iglc3, Gm10021, Nudt7, Snord115, Cyp2j5, Trgv6, Cps1, Krtap5-2, Tnfrsf18, Gstm3, Aldh1l1, Ighv1-26, Igkv1-117,
Cyp2c37, Slc6a13, G6pc1, Igkv1-135, Pramel39-ps, S100a4, Vmn1r151, Or13a26, Mup6, Slc34a2, Gm10406, Sphk1, Trgv2, Il2rb, Pcbd1, Vmn1r107, Fasl, Ifnz, Ighv1-72, Msr1, Lsp1, Ugt2a3, Ssxb9, Apoh, Slc1a2,
Gm16367, Mbd1, Igkv4-59, Vmn1r132, Ms4a4b, Cyp2f2, Tdo2, Klrc2, Klrc1, Serpina1c, Rasgrf2, Nr4a3, Colec10, Fmo3, Gc, Tm4sf4, 1700091H14Rik, Cd69, Vmn1r223, Cyp2b13, Vmn1r196, Ly6c1, Hbb-b1, Pawr, Btbd35f2,
Igkc, Hgd, Apof, H2-Ob, Cyp2b10, Vmn1r191, Cyp2a5, Amdhd1, Emb, Vmn2r86, Hbb-bt, Trgv4, Pdcd1, Hpse, Pah, Slc5a1, Or6c8, Ugt3a2, Ugt2b36, Mal2, Jchain, Gstz1, Tcrb-J, Aqp8, Cyp3a44,
5031410I06Rik, Or1ad8, Gsta5, Satb1, Il7r, Apoa5, Rida, Vmn1r93, Vmn1r179, Ankrd1, Foxc2, Gzma, Cth, Crp, Art2b, Hamp, Btbd35f5, Azgp1, Acss2, Mfsd2a, H2-Ab1, LOC100048884, Sorl1, Aldh1b1, Pklr

Study: GSE57655
